Silenced gene: ACBD6
Species: Homo sapiens
Database: CM4AI KOLF21J CRISPRi Gene Perturbation Atlas, Harmonizome

Up-regulated genes (289):
ABCA12, ABCA13, ABCB1, ACOT12, ACP7, ADAM12, ADAM2, ADH1A, AGXT2, AIDA, ALDH1A2, ALK, AP5S1, APLN, APOL1, ARHGAP15, ARHGAP9, ARL8B, ATG4A, ATOH8, ATP5F1B, ATP7A, BAIAP3, BCL9, BDKRB2,
BEND3, BRME1, BTK, C1orf174, C1orf54, C22orf42, C3orf18, C3orf80, CA3, CA7, CA9, CACNA1S, CCDC166, CCDC187, CCDC27, CCDC42, CCDC68, CCT3, CD1C, CD1D, CD8A, CDCP2, CDH17, CEACAM20, CEP76,
CFAP20DC, CFAP299, CFP, CLEC1A, CLRN1, CNGA4, CNGB3, COPG2, COX7B2, CPLX3, CRYBA1, CWH43, CX3CL1, CYP26A1, CYP2C8, CYP4F12, CYSLTR1, DCST1, DEFB134, DERL2, DHRS2, DISP3, DKK3, DMXL1, DNAH2,
DNAJA3, DRD3, DST, DUSP23, DYNLT4, DYTN, EGR4, ELAVL4, EMC8, ENTHD1, F2RL2, FABP12, FAH, FAM167A, FANCC, FCGBP, FCRLB, FGF20, FLI1, FNDC9, FRG2C, FRMD4A, FRMPD2, FUT6, GABPB2,
GABRB1, GBP4, GEMIN4, GINS3, GJA5, GLG1, GLRA1, GPX2, GRAPL, GRIN1, GSDMD, GSG1, H2AC20, HAS1, HCCS, HOOK1, HP1BP3, HSPA13, HSPA1L, HSPB1, HSPB9, HSPBAP1, HUS1B, IFI16, IFIT1B,
IL17REL, IL18R1, IL1R2, IL2RA, IL5, IQUB, IRF8, ISL1, ITK, JHY, KIAA1755, KISS1, KLHL35, KLRK1, L3MBTL2, LCP1, LOC124905976, LRRC38, LRRD1, LURAP1L, MAPK11, MARCKSL1, MCOLN3, MEPE, MESP1,
MICAL2, MS4A6E, MTHFD1L, MTHFD2L, MTTP, MUSK, MYBL1, MYOM3, MYORG, NACC2, NDST1, NLRP9, NPIPA7, NPIPB9, NT5DC4, NUDT18, NXPE1, NXPH4, OCM, OOSP3, OR1M1, OR51B5, OR56A3, OR56A4, PANK2,
PARP3, PAX3, PCDHB13, PCDHGA5, PCOLCE, PDE11A, PEAK3, PENK, PER3, PFDN1, PGAM2, PI4K2B, PIGZ, PLAC9, PNLDC1, PNMA1, POLR2J3, POLR3K, PON1, PROZ, PRR29, PTGER1, PTGS1, PTGS2, PTK6,
PTPN20, PTPRB, RAB44, RASSF10, RASSF7, RBM39, RELL2, RHOJ, RPL12, RSPH1, RTN4RL2, SAMD15, SAR1A, SERPINB3, SERPINC1, SEZ6L, SHCBP1L, SIM1, SKAP2, SLC16A8, SLC22A7, SLC2A7, SLC35D2, SLC47A1, SLC48A1,
SLC6A5, SLC9C1, SLCO2B1, SNTN, SNX31, SPAG8, SPATA31G1, SPATA9, SPINK6, SPINT4, SRL, SRRD, STAU1, SULT6B1, SUSD2, TBC1D15, TCTA, TFCP2L1, TFF2, THY1, TK1, TMBIM1, TMEM190, TMEM222, TMEM235,
TMEM86A, TMPRSS11D, TMPRSS12, TMPRSS6, TNFRSF11B, TRIM37, TRIM54, TRPC7, TSPAN8, TTC28, TTLL3, TWIST1, UNC13C, UNC5CL, UPP2, USP35, USP50, VCX, VTN, WBP4, WEE1, WNT9B, WWP2, XCL1, ZAN,
ZC3H11C, ZFAND2B, ZNF236, ZNF408, ZNF491, ZNF492, ZNF497, ZNF511, ZNF580, ZNF691, ZNF843, ZNG1F, ZSCAN30, ZSCAN4
